Gene set: etanercept DB00005 human GSE11903 sample 2610
Species: Homo sapiens
Database: Enrichr library Drug Perturbations from GEO
Study: GSE11903
Set type: genes differentially expressed after treatment with a drug or compound
Resource: http://www.ncbi.nlm.nih.gov/geo/

Up-regulated or higher (253):
AADAC, ABLIM3, ACKR1, ACSBG1, ADIRF, ADRA2A, ANG, ANKH, ANKMY2, ANKRD36B, ANO1, ANXA9, ARHGEF10, ARMCX2, ASPN, ATP6V0E1, ATP6V0E2, B3GNT1, BACH2, BHLHE41, C14orf132, C1orf115, C2CD2, CA6, CAMK2N1,
CCL21, CCL27, CCND1, CD177, CD1A, CD1C, CD207, CD34, CD52, CDH19, CDHR1, CFD, CFH, CHL1, CHP2, CILP, CLDN10, CLEC3B, COBL, COL21A1, COL5A1, COX7A1, CPZ, CRIP1, CRIP2,
CSNK2A2, CTNNAL1, CTSH, CYAT1, CYP39A1, CYP3A5, DAAM2, DBN1, DBP, DCLK1, DDAH1, DDX3Y, DKK2, DPT, DPYSL3, ECM2, EEF1D, EFEMP2, EFHD1, EIF1AY, ELN, EMCN, EML1, EMP3, EMX2,
EPB41L2, EPCAM, ERAP2, F10, FA2H, FADS1, FADS2, FAM117A, FAR2, FCER1A, FCGBP, FGL2, FKBP14, FNDC3B, FOXC1, GAA, GABARAPL1, GAL, GAN, GDF10, GLDC, GSTA3, GSTT2, HLA-DQB2, HLA-DRB4,
HLF, HOXC4, HOXC6, HSD11B1, HYMAI, ICAM3, ID2B, IER3IP1, IGFBP6, IGHG1, IGHV1-69, IGK, IGKC, IGKV1OR2-108, IGKV4-1, IGLC7, IGLL3P, IGLV2-11, IGLV2-23, IL1R2, IL20RA, IL37, INHBC, IRS1, ITGA5,
ITGBL1, ITM2A, JADE1, JCAD, JCHAIN, KCNK5, KDM5D, KLF7, KRT18, KRT19, KRT2, KRT9, KRTAP5-8, LAMB2, LAMB4, LARP6, LGALS2, LINC00597, LINC00667, LOC100133862, LOC100287387, LOC100509558, LOC202181, LOC652493, LORICRIN,
LRP4, LRRC17, MACF1, MARCHF3, MATN4, MGP, MLIP, MLPH, MMP7, MN1, MSMB, MSX1, MYLK, MYO5C, NCALD, NEB, NPY1R, NR3C2, NRN1, NUAK1, OCA2, OGN, OLFML1, OLFML2A, OMD,
OSR2, P2RY14, PAMR1, PCP4, PCSK2, PDGFRL, PDZK1, PER1, PIEZO2, PIP, PLCB4, PLP1, POU2AF1, PPARGC1A, PRG4, PRKCB, PRKY, PRND, RAI14, RAI2, RASA4, RASA4CP, RASL12, RCAN2, RPL14,
RPL23AP32, RPL27A, RPL37A, RPL38, RPLP2, RPS11, RPS19, RPS4Y1, RTN1, S100A8, S100B, SCGB1D2, SCGB2A1, SCGB2A2, SEMA3G, SERPINA5, SETBP1, SGCE, SGCG, SLC2A10, SLIT2, SNCAIP, SNORA21, SNRPE, SOAT1,
SOBP, SOSTDC1, SPARC, SPON2, SRR, SYNC, TCEA2, TGFB1I1, TIE1, TNXA, TPPP3, TRAF5, TSPAN8, TSPYL5, USP9Y, WIF1, ZBTB20, ZCCHC24, ZDHHC11, ZFPM2, ZIC1, ZNF204P, ZNF551, ZNF573, ZNF652,
ZNF770, ZNF814, ZNF91

Down-regulated or lower (347):
P2RY1, FOS, DIO2, PTGS2, KCNJ15, OSMR, RTP4, CHD1, SPRR3, RHCG, SLC6A14, OSTF1, TGFA, MFHAS1, CCL20, TGM3, HAS2, CCL8, STEAP1, CA2, ADAP2, ATF3, CDK1, OASL, INA,
NUP37, NPL, PDK1, NAMPT, UBA6, DHRS9, KRTAP1-1, KLK6, SIRAL2, TOMM22, HSPA4L, GINS2, HSD17B1, C21orf91, GZMB, HIPK3, ZC3H12A, NR4A2, TOP1, PRMT3, LOC100509764, PRKCQ, XAF1, MKI67, KRT75,
MMP1, PLAT, KRTAP2-4, POLE2, ZDHHC13, OSBPL3, CXCL10, KDELR1, LIPG, HYAL4, EPN3, H2BC21, KRT6C, CXCL2, LDLR, TGM1, TRIB2, CIDEB, MPZL2, ARSF, BHLHE40, CH25H, TIGAR, TWF1, AGPS,
IFI6, ATP12A, PTX3, GDPD3, PKM, PDSS1, PLA2G2A, NRIP1, SERPINA1, LEP, SULT1E1, AASS, IL1B, STRN4, S100A9, ZWILCH, SBNO2, UPP1, ADORA2B, ALDH1A3, MANEA, LCN2, TPM4, CYBRD1, EGR1,
DPY19L4, KLF3, UGT1A4, IL36RN, IL36G, PRPF4, NUP58, ALDH3B2, DSG3, HOMER2, RIT1, E2F8, FERMT1, REN, KRTAP4-7, MELK, SNX10, CXCL9, KRT17, RPRD1A, C1QA, CCL19, LIG4, HERC6, UGCG,
GM2A, NIPAL2, PSG4, KRT6A, KIF23, HCLS1, CCL3, ADAMDEC1, F2RL1, GINS1, TCN1, BCL2A1, SELE, SERPINB13, CXCL8, S100A12, SAMD9, ANGPTL4, OAS3, NETO2, NMD3, ELL2, EPHA2, PUDP, LMAN1,
HMGCS1, CHEK1, FOSL2, RBM4B, CEPT1, CHAC1, TMOD3, C1QB, THBS1, G0S2, SLC5A1, B3GNT2, LMNB1, VNN1, FLRT3, PTBP3, CCDC6, PEX13, LMNB2, BMAL2, CLCN3, TP63, ZYX, PLAU, GREM1,
EGFL6, PRDM1, GPX3, HPSE, XIST, PRSS22, CD14, CYB5R4, PPIF, GMFB, JUNB, SNIP1, HSPH1, RRM2, GYS1, MTFR1, KMT5A, IL13RA1, SLC23A2, KIF5B, INTS6, LARP4, PDZK1IP1, CXCR2, FLVCR2,
SGPP1, KRTAP1-3, CEP55, UBXN8, STAT1, TET3, NCF2, IL19, KLK10, OGDH, KRT16, PLGRKT, EIF5A, TMPRSS4, SETP4, CIDEC, PGBD5, TYMP, NRAS, HLA-DRB3, CSNK1G3, MRPL13, ZNF557, CXCL1, GSTT1,
CYB5R2, CARHSP1, FCGR3B, CCN1, GRAMD1C, GK, HYAL1, ETNK1, LTF, SNAPC1, PI3, SCUBE2, CKS2, IL1RN, GBP1, KRT6B, DBF4, TGDS, AKR1B10, PGLYRP4, MAP3K1, SAA2, SOD2, CHI3L2, CCL2,
BCLAF1, ZWINT, SRSF6, UEVLD, ERO1A, GK3, PTP4A1, MAD2L1, NDC1, SAMSN1, PBK, UGT1A10, CCNE1, FKBP1A, DHX9, EIF2S3, MMP12, KYNU, HBEGF, SCD, ATAD2, APOBEC3A, CRABP2, SCAMP1, FOSL1,
FMO1, IGFBP4, RND1, YWHAE, GPX2, RGS20, DLGAP5, STT3A, SNRNP40, UGT1A8, S100P, SCYL2, CLEC7A, JMJD7-PLA2G4B, STEAP4, CLDN17, CSF2RB, FOSB, EHF, CDH1, TMPRSS11D, DSC2, CYP2C18, CD24, ARPC4,
YOD1, TMEM185B, KRT34, SPRR2B, SERPINB3, LACTB2, PRRG4, CDKN1A, FBXW11, SERPINB1, KLK13, NFIL3, CCNG2, UCK2, EXOC5, WNT5A, CXCR4, TFAP2C, ADAM10, PLTP, ACTR2, SERPINA3, RFC3, SPRR2C, KCTD20,
TOP2A, NUSAP1, CDH11, UBXN4, THRAP3, RPA3, PSME3, MRPL35, PRSS53, TREX2, KRTAP9-9, CDH3, PUS3, PALS1, AREG, SERPINB4, KRT85, DEFB4A, CEMIP, CCL4, EML4, STAU2
